Set: Clofarabine_SW 900
Species: Homo sapiens
Database: Harmonizome dataset Tahoe Therapeutics Tahoe 100M Perturbation Atlas
Description: Clofarabine perturbation in SW 900 cell line (Tahoe Therapeutics)
Set type: drug perturbation
Association: gene-drug perturbation associations by differential expression of gene following drug perturbation
Measurement: gene expression by RNA-seq

Increased expression (100):
MT2A, RPS6, PTMA, GAPDH, B2M, TMSB10, IFI27, FTL, RPL37A, RPL35A, RPS19, RPS12, RPS27, NDRG1, RPL12, FTH1, RPS3, VIM, RPL36, RACK1, PRRC2C, GOLGA4, RPS8, RPL26, NPM1,
RPL37, RNF145, RPS21, NAP1L1, RPL11, KTN1, TMED9, SFTPA2, BNIP3, APLP2, RPL31, PABPC1, RPL18, RPL19, VEGFA, TPI1, ENO2, HILPDA, RPL23, RPL34, HSP90AB1, RBPJ, S100A9, RPS11, YBX1,
RPS16, UQCRB, RPL9, RPS29, RSRC2, P4HA1, RPL13A, CXCL8, TOMM20, RPLP2, HSP90AA1, BHLHE40, RPS23, FAM13A, LGALS1, RPLP1, RPL8, RPS25, P4HB, SERF2, PFN1, HDGF, LUC7L3, RTN4, COX4I1,
LY6E, S100A6, NOP58, RPL28, UBA6, RPL32, PNN, EIF1, RPL35, RPS2, TIMP1, PNISR, SLC2A3, ZNF292, FOSL1, SETD5, RPS17, FHIP1A, RBM39, RBM25, ZFP36L1, EPS8, NUCKS1, PKM, ATP5F1E

Decreased expression (100):
PTGS2, CYP1B1, FN1, EXT1, HSP90B1, HMGA2, SQSTM1, UBC, HSPA5, GLIS3, HIPK2, ITGA1, SMAD3, AHR, ARHGAP35, AEBP2, TAS2R14, NRG1, AOPEP, OSMR, NRIP1, ETV6, ABL2, VCL, CALU,
CANX, NCOA7, KLHL5, AHRR, CDH11, ZSWIM6, ABCA1, EFNA5, ZC3H12C, PDE4D, SMYD3, USP34, CAB39, THBS1, AHNAK, UGDH, ANKRD28, LIMCH1, NFE2L2, FAM20C, TMEM156, LRMDA, PARP14, FBN1, GALNT2,
RAI14, MAP3K5, AHNAK2, SYT1, SLC35F3, ZNF217, ASPH, PLEKHA5, ASPM, CTNNA1, NAMPT, NPAS2, ZC3HAV1, RAB31, DYNC1H1, GFPT1, SLC25A36, CAPN2, TGFBR2, ARF1, APP, MYH9, MED13, MCTP2, CCDC138,
FLNA, WDR1, TXNRD1, TNS3, PRPF3, CDC50A, RNF213, RPH3AL, SAMD4A, PCBP3, LTBP1, CELSR1, ANTXR2, SEC31A, PLEKHB2, TBL1XR1, RAD21, DDX5, FBXO34, DNAH5, DNAH14, AFF4, JUN, RBPMS, DOCK5
